Set: nitrendipine-5405
Species: Homo sapiens
Database: Harmonizome dataset CMAP Signatures of Differentially Expressed Genes for Small Molecules
Set type: small molecule perturbation
Association: gene-small molecule associations by differential expression of gene following small molecule perturbation
Measurement: gene expression by microarray

Increased expression (99):
SLC4A7, ARK2N, GNAT2, CDC14B, THNSL1, S100A11, TTC38, OR1D2, SALL1, ICOSLG, HFE, ARC, GPR137, S100A7, CDC42EP1, FBXO2, BAZ2A, ASPH, CAMK2G, HDAC11, NXPH4, CD6, NPC1, MAFF, ARTN,
CELSR2, RELB, CREBZF, GDPD5, KLHL22, SLC66A1, DOCK6, FHIT, CLEC11A, MDM2, CXCR4, ALS2CL, ABCA7, AK2, JMJD4, AREG, MYEF2, MST1, DTNA, VN1R1, DOK5, CSHL1, BET1L, SEMA4G, ITPR1,
PCSK6, PDE3B, PCDH17, CYP4F8, BMP1, CYLD, SOS2, TGFA, RAB30, HGD, ITGB3, PHC1, SYBU, TOP3B, NAV2, PLK4, CXCL13, TBC1D2B, UROD, AFF4, S100A8, NR3C1, ANKRD7, PLEKHO2, RNASEH2B,
GSPT2, PDLIM5, EGR3, ANAPC13, MCTP1, LY6G6C, FAM30A, IDUA, SFTPB, AFAP1, ADAM5, RPL10L, PRKCI, CALML5, MYL12A, ADCK2, PCNX1, CYP2A6, JAK2, BTRC, COL11A2, TPMT, MYBL1, SEMA3B

Decreased expression (99):
C19orf73, GFPT2, LRP2, SPTBN5, RAB3IL1, RUNDC3B, ETNK2, APLP1, TRPM4, IRF2BP1, ETV6, MAGEH1, GMEB1, VLDLR, NEK11, LDAF1, CNGB3, AEBP1, HOXC10, SIK1, NDE1, VPS39, STEAP3, FKBP1B, LAMB3,
KLK5, PAQR6, IFI6, IGFBP6, EXO5, CTSF, SLC44A1, BLNK, CPTP, QPCT, METTL25B, GNG7, SREK1IP1, LRRC8E, RAB3A, MYOZ3, SLC9A1, ZNF747, SLIT2, PDK1, SYT17, CIC, DENND2B, ZNF639, ZFHX3,
IFT54, RNF126P1, BTF3P12, INO80D, GUCY1B2, ZNF804A, APOD, NUAK1, AHDC1, DGAT1, ELOA2, TWSG1, HERC3, ACSL4, FAM53B, CAMK1, NDOR1, DNAH17, GADD45G, DNAJC28, RNF43, RNF122, H4C5, HP1BP3, TGFB1I1,
PDE12, STK16, OLFML2A, FURIN, MTA2, CLIC2, CLSPN, NXPE3, H1-3, OTUB2, ISG15, PCDHGB5, FLT4, PITX2, THRAP3, MAP3K6, CD79B, SLC12A5, CYP4F11, TRPV6, BRINP2, ZBTB39, ZNF137P, VASH2
